Gene list: CPC019 HT29 6H-BRD-A68061604-10.0
Species: Homo sapiens
Database: Enrichr library LINCS L1000 Chem Pert
Set type: genes differentially expressed after treatment with a drug or compound
Resource: https://clue.io/

Up-regulated or higher (28):
ADH5, AKR1C2, CBFA2T2, CBLL1, CDK2, CEP72, CLCNKB, CLPX, CORO2B, COTL1, CRISP1, DNMT3L, HIGD1B, HSPH1, HTR5A, IGFBP1, IGFBP2, IL17RC, MEIS3P1, MELK, MTMR7, NBR1, NOTCH1, NTRK2, POU5F1P4,
RASGRF1, SMC1A, SORBS3

Down-regulated or lower (28):
AHCYL2, ALDH9A1, ALDOA, ARHGAP35, ATP6V0D1, CDK7, CLEC1B, DTNA, DTNB, EN1, HMBS, HMOX1, HNRNPH2, HNRNPL, HUS1, IMPG1, LINC00652, MPP3, NR4A3, PGAM1, PIN1, PLCB3, PTPRK, SMYD3, TAFAZZIN,
TIAM1, WASHC3, WWC2
